Organism: Mus musculus
Source: Enrichr library TF Perturbations Followed by Expression
Set type: genes differentially expressed after knockdown, knockout, mutation or overexpression of the named gene
Resource: http://www.ncbi.nlm.nih.gov/geo/

Up-regulated or higher (280):
Scg2, Rims1, Abhd14b, Calb2, Grem2, Heg1, Aldh1a1, Fxyd1, Plpp3, Atf3, Agtpbp1, Actb, Rnf111, Insig1, Tmem176b, A2m, Mrps6, E2f6, Fndc4, Cd47, Il5, Midn, Sned1, Psme1, Spp1,
Tram1, Hey2, Dct, Nme2, S100a10, Egr1, Ostm1, Pdpn, Slc39a1, Ifitm3, Hmgb1, Rfx5, Prdx5, Ankrd29, Ppm1h, Hexb, Gpm6a, Mlf1, Ankrd13a, Ogfrl1, Crybb2, Dapl1, Msn, Gfap, Polr2k,
Prdx1, Cd9, Vim, Selenop, Nap1l5, Caprin2, Cdh2, Kdr, Prtg, Apoe, Sec22c, Pdlim4, Cp, Ipo5, Ctsd, Mlc1, Rbpms2, Ptgds, Krt18, Pmp22, Sox2, Mip, Tcn2, Anxa5, Mlana,
Bcl6, C1qb, Crygb, Slc35e3, Dkk3, Clcn3, Pygo2, Prkcb, Tyrobp, Inpp5f, Rab3b, C4b, Col25a1, Fos, Kctd6, Lamp2, Synpr, Neurod4, Gng10, Bhlhe40, Dennd2b, Pbxip1, Acyp2, Bst1, Il33,
Tmem98, Atxn7l3b, Cep170, Ttr, Brk1, Cryba4, Mmp17, Gnai2, Gtf2a1, Cryaa, Nap1l3, Klhl23, Ctnnal1, Pmel, Lrp4, Mgst1, Ctsh, Pkd2, Pip4p2, Dhrs1, Lamtor5, Sulf1, Ahrr, Tubb4a, Cd52,
Cdh11, Gpr37, Adgrl2, Ptms, Gckr, Map3k5, Serping1, Eef1b2, Tjp2, Klf10, Elovl5, Rnf144b, Pmvk, Tmem176a, Edn2, Clu, Pros1, Rai2, Atp6v0e, Timp3, MT2A, Ypel4, Hexa, Prdx6, Ly86,
Tppp3, NR1I4, Slc36a4, Rbp1, Syt4, St13, Mab21l1, Zfp36l1, P3h3, Tgfb2, Fat1, Gna14, Cadps2, Bhlhe22, Pcolce, Rpl10, Nefh, Chdh, Cav1, Fth1, Tmsb4x, Sat1, Gsta4, B2m, Ralb,
Mcl1, Gja1, Oxct1, Efemp1, Acsl3, Glycam1, Ctss, Plaat3, Slc1a1, Cadps, Cryba1, Crygd, Cryba2, Morf4l2, Apela, Rpl36al, Lin7a, Bpgm, Cabp5, Esyt2, Abca13, Rere, Cebpd, S100a11, Crygs,
Dbi, Slc3a2, Slc22a17, Gpnmb, Frmd4a, Gadd45b, Mest, Slc14a1, S100a16, Nsg2, Cnst, Map3k1, Ifit3, S1pr3, Cryab, Gpc1, Sdcbp, Myo10, Osmr, Ptprn, Ccn2, Lcn2, Fabp5, Cstb, Tubb2b,
Gabarap, Tyrp1, Crym, Trank1, Itgb8, Lgals1, Nckap5, Rnase4, Adamts1, Gnb3, Vat1l, Rhoc, Cnmd, Sdc4, Antxr2, Pdlim3, Dusp6, Tmco1, Atp1b3, Cdc42ep4, Crybb1, H2bc27, Man1c1, Rbm20, Ikbip,
Ifi27, Prnp, Parp12, Zic1, Laptm4a, S100a6, Atp6v0c, Nudt6, Gpx3, Furin, Efhd2, Klhl29, Cd44, Nupr1, Igfbp5, Gpr162, Zdhhc21, Cd24a, S100a4, Racgap1, Slc2a13, Trpm1, Socs3, Irs1, Sulf2,
Akap12, Slc24a3, Sparc, Pbdc1, Lrrc2

Down-regulated or lower (248):
Elmod2, Crx, Serinc4, Man2a2, Acadvl, Hspa4l, Nxnl1, Tarbp2, Nxnl2, Otud7b, Gucd1, Rpl27, Atp5f1b, Kcnb1, Neurod1, Rpl17, Lrit2, Tulp1, Tent4b, Syne3, Plch2, Alpl, Mef2c, Plk5, Rho,
Commd1, Traf3ip3, Prom1, Fnip2, Ier3, Cds1, Elovl2, Ctif, Tmem237, Vma22, Icmt, Septin4, Susd3, Ackr4, Rbp3, Tmem230, Rmdn3, Slc4a7, Upf3b, Rnf150, Pde6h, Pcbp2, Sgtb, Tmem170b, Tbc1d8,
Fhod3, Rnf207, Rom1, Uqcrh, Mrfap1, Tbc1d24, Abca4, Hsbp1l1, Tlcd5, Vtn, Plcxd2, Pcbp4, Ybx3, Egflam, Pex5l, Elovl4, Glb1l2, Ankrd33b, Gngt1, Gapdh, Eml3, Cacna2d4, Syp, Cerk, Polg2,
Rgs9bp, Rhot1, Wdr31, Tnfaip3, Ppef2, Slco1c1, Spata1, Rps15, Ndufs2, Smarcc2, Slc16a6, Uqcc3, Rps8, Gnat2, Rp1l1, Cct5, Rpl19, Agpat3, Opn1mw, Rpl8, Esrrb, Ppa1, Pnpla3, Cc2d2a, Trafd1,
Unc119, Nadk2, Arr3, Hk2, Bbs5, Pgam1, Ufsp2, Prph2, Kpna2, Rpl23a, Unc13b, Map2, Mirlet7d, CKMT1A, Pde6b, Crb1, Cacna1f, Mmd2, Rpgrip1, Impdh1, Pde6c, Cyth2, Rpl31, Ppp1cc, Gnat1,
Slc17a7, Ldha, Fau, Grtp1, Atp6v0e2, Nt5e, Lsm14b, Ttc8, Impg1, Cdr2, Rplp2, Oaz1, Ankrd33, Cplx4, Cabp4, Rnf123, Reep6, St6galnac2, Tmem106c, Zdhhc16, Eif3f, Pank4, Faim, Rp1, Optn,
Ccdc126, Cnga1, Dpcd, Nrl, Bbs9, Pcmtd2, Fam107b, Cd81, Prr14, Slco4a1, Pkm, Ccdc136, Rabgef1, Slc25a33, Uap1, Ccndbp1, Llgl2, Cdhr1, Lyar, Fam3c, Saxo6, Klhl18, Csgalnact2, Tab3, Gnb1,
Vopp1, Slc25a5, Rs1, Guca1b, Frmpd1, Rpl36, Ndufv3, Aipl1, Hilpda, Acsl6, Uckl1, Abhd14a, Zscan26, Chgb, Bbs7, Nlk, Guca1a, Osgep, Gpsm1, Urod, Shisa2, Pde6g, Ccdc24, Pcp4l1, Sh2d1a,
Ckb, Rpe65, Rtbdn, Nr2e3, Slc24a1, Pitpnm3, Mpp4, Usp33, Kcne2, Pde6d, Gzmm, Ppp3cc, Rdh12, B4galt1, Grina, Egln1, Adipor1, Ccdc107, Fscn2, Tob2, Pdia5, Arl3, Crlf3, Pacsin2, Atp11b,
Fam161a, Ndufa13, Rpl4, Slc1a7, Wdr17, Zbtb18, Ipmk, Gnaz, Coxfa4, Tlcd3b, Fabp12, Gpx4, Psmc3, Cngb1, Adcy6, Fyco1, Ebpl, Pitpnm1, C2cd2l, Rorb, Gnb5, Kcnj14, Arg2

Gene list: NEUROD1 KO MOUSE GSE35396 CREEDSID GENE 3093
Study: GSE35396
